Infigratinib_HS-578T
Homo sapiens, Harmonizome dataset Tahoe Therapeutics Tahoe 100M Perturbation Atlas

Infigratinib perturbation in HS-578T cell line (Tahoe Therapeutics)

Set type: drug perturbation
Association: gene-drug perturbation associations by differential expression of gene following drug perturbation
Measurement: gene expression by RNA-seq

Increased expression (100):
- FN1 (fibronectin 1)
- COL6A3 (collagen type VI alpha 3 chain)
- LDHA (lactate dehydrogenase A)
- PLOD2 (procollagen-lysine,2-oxoglutarate 5-dioxygenase 2)
- SERPINE1 (serpin family E member 1)
- MYH9 (myosin heavy chain 9)
- MT2A (metallothionein 2A)
- ENO1 (enolase 1)
- ASPH (aspartate beta-hydroxylase)
- PSD3 (pleckstrin and Sec7 domain containing 3)
- WWTR1 (WW domain containing transcription regulator 1)
- PKM (pyruvate kinase M1/2)
- IFI6 (interferon alpha inducible protein 6)
- COL1A2 (collagen type I alpha 2 chain)
- DCBLD2 (discoidin, CUB and LCCL domain containing 2)
- SMAD3 (SMAD family member 3)
- B2M (beta-2-microglobulin)
- CD44 (CD44 molecule (IN blood group))
- GAPDH (glyceraldehyde-3-phosphate dehydrogenase)
- VEGFA (vascular endothelial growth factor A)
- EXT1 (exostosin glycosyltransferase 1)
- KLF7 (KLF transcription factor 7)
- CALR (calreticulin)
- COL5A1 (collagen type V alpha 1 chain)
- ITGB1 (integrin subunit beta 1)
- ITGA2 (integrin subunit alpha 2)
- ECE1 (endothelin converting enzyme 1)
- PPFIBP1 (PPFIB scaffold protein 1)
- PLEC (plectin)
- LGALS1 (galectin 1)
- NPM1 (nucleophosmin 1)
- LAMC1 (laminin subunit gamma 1)
- LOC112694756 (uncharaterized LOC112694756)
- NAV1 (neuron navigator 1)
- HNRNPA2B1 (heterogeneous nuclear ribonucleoprotein A2/B1)
- GLIS3 (GLIS family zinc finger 3)
- RIGI (RNA sensor RIG-I)
- STAT1 (signal transducer and activator of transcription 1)
- FTH1 (ferritin heavy chain 1)
- VCAN (versican)
- YWHAZ (tyrosine 3-monooxygenase/tryptophan 5-monooxygenase activation protein zeta)
- MAP4K4 (mitogen-activated protein kinase kinase kinase kinase 4)
- SAMD9 (sterile alpha motif domain containing 9)
- FAT1 (FAT atypical cadherin 1)
- LTBP1 (latent transforming growth factor beta binding protein 1)
- AXL (AXL receptor tyrosine kinase)
- TFPI (tissue factor pathway inhibitor)
- PDE4D (phosphodiesterase 4D)
- TMSB4X (thymosin beta 4 X-linked)
- FNDC3B (fibronectin type III domain containing 3B)
- PDLIM5 (PDZ and LIM domain 5)
- POTEF (POTE ankyrin domain family member F)
- CALD1 (caldesmon 1)
- TPI1 (triosephosphate isomerase 1)
- RUNX1 (RUNX family transcription factor 1)
- MBNL1 (muscleblind like splicing regulator 1)
- YBX1 (Y-box binding protein 1)
- VCL (vinculin)
- IGFBP7 (insulin like growth factor binding protein 7)
- HMGA2 (high mobility group AT-hook 2)
- COL7A1 (collagen type VII alpha 1 chain)
- MSN (moesin)
- PHLDA1 (pleckstrin homology like domain family A member 1)
- MACF1 (microtubule actin crosslinking factor 1)
- PGK1 (phosphoglycerate kinase 1)
- NFE2L1 (NFE2 like bZIP transcription factor 1)
- MYL6 (myosin light chain 6)
- CNTN5 (contactin 5)
- TPM4 (tropomyosin 4)
- RPS18 (ribosomal protein S18)
- IMMP2L (inner mitochondrial membrane peptidase subunit 2)
- VEGFC (vascular endothelial growth factor C)
- MYO10 (myosin X)
- ADAM12 (ADAM metallopeptidase domain 12)
- ANXA2 (annexin A2)
- JAG1 (jagged canonical Notch ligand 1)
- SFTPA2 (surfactant protein A2)
- SVIL (supervillin)
- TOP2A (DNA topoisomerase II alpha)
- ITGA5 (integrin subunit alpha 5)
- MAML2 (mastermind like transcriptional coactivator 2)
- ATP13A3 (ATPase 13A3)
- MICAL2 (microtubule associated monooxygenase, calponin and LIM domain containing 2)
- CD59 (CD59 molecule (CD59 blood group))
- COL1A1 (collagen type I alpha 1 chain)
- TAGLN2 (transgelin 2)
- RAD21 (RAD21 cohesin complex component)
- APP (amyloid beta precursor protein)
- ITGAV (integrin subunit alpha V)
- NRP1 (neuropilin 1)
- PTPN14 (protein tyrosine phosphatase non-receptor type 14)
- SCARB2 (scavenger receptor class B member 2)
- FAM20C (FAM20C golgi associated secretory pathway kinase)
- CAPZB (capping actin protein of muscle Z-line subunit beta)
- IL6ST (interleukin 6 cytokine family signal transducer)
- ARHGAP29 (Rho GTPase activating protein 29)
- DPYSL3 (dihydropyrimidinase like 3)
- EDIL3 (EGF like and discoidin domains 3)
- ADAM19 (ADAM metallopeptidase domain 19)
- IFIT3 (interferon induced protein with tetratricopeptide repeats 3)

Decreased expression (100):
HSPA5, NDRG1, CXCL8, IGFBP3, CADM1, CDH13, HSP90B1, KCNMA1, TIMP3, MTDH, HSPA1A, IER3, UBC, FTL, LIMS1, TMEM158, NKAIN3, GBE1, EIF1, RPS8, ADM, RABGEF1, TM4SF1, TPT1, JARID2,
LOX, RND3, FGFR1, GFPT1, IARS1, HSPH1, ARFGAP3, MAP4, GOLGA4, RPL35A, SQSTM1, MMAB, TTC3, HM13, GOLGB1, CAMTA1, RAB1A, SLC5A3, HSPA9, RPS6, PPP3CC, RAB2A, SEC22A, PDIA5, HILPDA,
ZSWIM6, RAB7A, P4HA2, LMAN1, CDK13, FNIP1, NAMPT, SEC24D, ANKHD1, GARS1, DNAJB1, ANO10, BNIP3L, AGO3, ZCCHC7, ASAP1, NALF1, GNB1, SEC31A, SETD5, ABI3BP, CMIP, CLMP, WSB1, DPYSL2,
CLINT1, HMBOX1, TRAM1, HSPD1, HSPB1, UGDH, HDLBP, PDE10A, MRPS6, DNAJC1, ADAMTS6, FMNL2, NKTR, KCTD9, RTN3, RPL37A, RLF, ANXA1, HSPA1B, QKI, SLC39A14, DNAJC3, ATF4, SLC25A37, DNAJA1
